Perturbed factor: YY1 (DataSet_03_384)
Species: Homo sapiens
Database: KnockTF
Method: differential expression after knockdown or knockout of a transcription factor or cofactor; direction is not given

Most changed genes, in the source's order (500):
SLX1B, BARX1, IL32, IFI44L, HHIPL2, APLN, PLEKHG6, CIMIP6, HTR1D, B3GAT1, B3GNT7, KCNT1, SLC10A5, SLC27A2, CYP19A1, FANK1, GRIN1, PRND, STX19, OAS2, VIL1, ABCG4, CHRNA7, DNAI1, EPHA5,
GNG13, PROM2, TLR2, SACK1F, PRRT4, ADM, DDX25, DPRXP4, GALNT13, IGFALS, ISM1, MYO1G, NEBL, PRSS12, SIGLEC14, SKOR1, STARD8, TNFSF13B, XK, BCRP3, ELFN2, LPL, LYZ, DLK1, OASL,
FXYD2, CRYBA1, CSF3, GBP3, GPC3, MARVELD2, S100A3, TPH2, KCNJ18, CLEC18C, SNORD17, ANP32E, IFIT1, PLA2G4C, PHYHIPL, BCYRN1, SLC22A13, COL4A4, LCT, LHB, NKAIN3, P2RY2, PLN, PPP2R2C, PTX4,
ZFP92, WFDC1, IFI44, JAKMIP1, MEF2B, TERT, PCDHGB6, TMEM184A, ALOX5AP, AMPD3, ART3, CIMIP5, CCDC154, COL4A3, CPZ, CYP3A7, FBXW10, GLB1L3, GRM3, GRM4, KCNJ4, LBP, LMO1, LRRC19, MEIG1,
MYO1H, NAP1L2, NAPSB, PDE2A, PRDM7, RASGRP4, RNASE8, S100P, SIX3, TNS1, NLRP11, ST6GALNAC2, CDKN2B, RAET1G, LYPD1, CDH5, CHRM5, NCF2, OSTN, RSAD2, SLC39A8, SLC44A5, TULP3, FIBCD1, KCNC1,
TAS2R31, C10orf95, ANO4, ATP1A3, TEX15, DND1, LPAL2, ADRA2B, ARHGEF38, ATOH8, C11orf91, COL6A4P1, CTCFL, ECEL1, ENTPD8, GFRA2, GPR52, GRIN3B, HCG22, H3C12, HYLS1, IL10RA, IL7, LAYN, LILRB3,
LRRC4C, MYBPC1, NPPA, OLFML2B, OPN1SW, OR1D2, PRSS8, RPGRIP1, RRAD, SCN1B, SIGLEC16, SLC2A4, SLC30A10, SLC7A10, SUMO4, TAF7L, TMEM45B, TNNC2, VAV1, ADCYAP1R1, ZNF367, INE2, LHX6, PWP2, AKAP14,
HPSE, CCNI2, PRDM12, SYT14, KCTD12, CTLA4, EDAR, FOXD4L1, SEMA5A, SLITRK3, TCP10L, ZNF665, C3, NTN4, MYH6, RPL13AP5, CT45A1, FBLN7, KHDRBS3, LGR5, PDE3A, SPOCD1, SPTB, PCDHGB5, SLC26A4,
ITGA2B, KDR, SOX6, CNNM1, ABI3BP, ALDOB, APOA1, C6orf52, CDH1, CHST8, CNR1, DLX6, EPHA10, ESRRB, FAM90A1, FGF18, FLG, FOXD4L6, FST, GBP5, GHRHR, GPR156, HCG9, HEPHL1, H4C2,
IGSF22, LHCGR, MEFV, OTOF, P2RY14, PDGFD, PKP2, PLAC8L1, PROC, PTGER1, RAB25, RBP2, SELPLG, SERPINB1, SLC30A3, TMEM278, TSPAN1, UBE2QL1, WDR93, TINAGL1, FOXD4L5, MATK, HSD17B3, ACBD5, DTWD2,
HTR2B, TGFBR2, ENKUR, RGS9BP, ESCO2, EGR1, FAM86B2, NOSTRIN, TMEM176B, CLEC18A, AKR1C1, PLP1, IFI6, CCDC160, MBOAT4, PCDH20, SLC1A1, KBTBD3, POU5F1P3, PDCD1, POU2AF1, CTRL, TUBA4A, CCNA2, C1QTNF4,
CFD, EFNA5, LRATD1, IFITM3, RGS5, RRH, LSM11, OPTN, DHRS2, SORD, COL13A1, SERPINB8, RIMS4, EBI3, CCN3, RAB27B, EMP1, XAF1, BEST3, IFNE, RGS8, GPAT2, ROCK1, SH2D5, CRYAB,
SCN5A, POLR1G, LRRC26, A4GALT, RDH5, FAM66E, IRF9, KCNG3, ROR1, S100A2, SERPINE1, CMTM3, WNT10B, NRL, LIMS3, RASD2, RSPH10B2, DDN, RIBC1, ZNF844, RPSAP9, BIRC5, ABLIM3, ACSL5, ADAMTS5,
ADAMTSL1, ADORA3, B3GNT3, B3GNT8, BLID, C6orf132, CCDC81, CDHR4, DMBX1, DNAH12, EDNRB, ESPNL, F5, GASK1B, GAS2L2, GPBAR1, GPR171, GPR84, GPR88, GPRASP2, GPRC5A, H1-4, H2BC18, HMGA2, HRCT1,
HSD17B13, IFITM4P, ITGA4, KCNJ16, KCNQ1, KIRREL2, KLHDC7A, LAMA1, LRRC7, MALL, MIR590, MLPH, MUC2, MUC20, MYCNOS, MYO1A, MYT1L, NAALADL1, NOXA1, OR52N1, OR56A1, P2RY4, PGA4, PLAG1, POF1B,
POU4F1, RUNDC3B, SEMA3F, SGCD, SH3RF2, SLC25A41, STEAP4, TACR1, TAS1R1, TBR1, TEKT5, TIE1, TUSC1, UROC1, VWA3A, ZNF365, SIGLEC10, OAZ3, IRAK2, LZTS1, NUCKS1, MCHR1, BACH2, C18orf54, CCDC73,
SDC4, FITM2, RPL18AP3, RPRML, SOSTDC1, GFAP, FUT9, PCYOX1, FBXL13, CA2, FNDC5, CXCR6, PLCG2, HCN2, ECT2L, ANKRD36BP1, DPP4, DEPDC1, AKR1C2, EIF3CL, ARHGAP11A, NSL1, TTC23L, VASP, GCOM1,
GINS3, ALPL, C3orf70, LCP1, PGM5, POPDC2, RASGEF1B, SOD3, SPINT2, TAL1, TAS2R20, PBXIP1, AKAP3, USP39, PFKFB3, CHRNA3, ERBB3, PLA2G4B, SAMD9, SYCE1L, RAD54L, ENTPD1, FGFR4, PLAUR, CCDC87,
DUSP26, LEAP2, SLC15A3, SNORA71A, SYCP2, TREM2, DDX60, LIMK1, PCA3, C11orf87, COX7C, HOXA7, MSX2, PRF1, SERPINA5, EGR3, PCDHGA8, MKI67, WWC2, MTDH, FRAS1, SYTL5, OLFML3, SGPP1, PPAT,
ALOX12B, SCG2, GP1BA, UHMK1, MYO15A, ATOH7, BTK, C5AR1, CHRNA2, CNGA4, CTSW, DHH, DIRAS2, FAM78B, FOXE1, GALNT5, GBP1, GPR160, GRIK1, H4C3, HMCN1, IRX6, KCNJ11, KCNJ9, KCNK5
